Organism: Homo sapiens
Source: Enrichr library HDSigDB Human 2021
Set type: gene signatures collected for Huntington's disease research
Resource: https://www.hdinhd.org/

Genes (717):
UBE2F, POLDIP3, LARP4B, ATP5MK, WDR37, LSR, MRPL38, FARP2, IGHV3-73, ARL8B, PIK3C2A, NOSTRIN, YBX1, FAM114A2, ZNF598, RARS1, ZNF638, CGNL1, LMAN1, TBCK, ZC3H11B, CDC37, SET, POGLUT1, STRN4,
ISOC2, HNRNPA2B1, PDXDC1, IGHV1-46, SLC38A4, ATP2C1, NAGS, PA2G4, PPFIBP1, PCSK9, SLC29A3, KAT7, HELZ2, IGF2BP2, BAIAP2, NEDD1, CTNND1, ATG2A, YLPM1, PSMD4, MCRIP2, MED25, CALU, SEPHS1, BET1L,
NENF, NECTIN1, RNF213, CISD2, CFH, STK11, TMUB2, SLCO1B1, ITGB5, MYH10, YTHDF3, SUN2, VWF, C1RL, WDR11, PDE12, PTCD3, GALNT1, CES1P1, TSR1, IGHV1-69D, GOPC, TJP3, PLA2G12B, GART,
EFL1, NEK6, NCOA2, ATG4B, TSSC4, BLOC1S2, PRRC2B, NID2, CCPG1, ECM1, INTS12, NOL11, RAB3IP, NUMA1, GRB14, THRAP3, BRAP, ALS2, IGKV2-40, RANBP2, PPARA, ZC3H7A, CLIP1, SERBP1, CDH1,
SELENOI, OCLN, DENR, KATNA1, IGKV2D-28, TMT1B, NSF, SLC22A1, STON2, SLC38A3, SEC16A, PAK4, SYMPK, HYAL1, POLR3C, NFATC1, TWF1, IGKV4-1, GOLGA3, GNB1, AGPS, PRSS2, CYP2C19, RBM3, GLTP,
EXOC8, TIGAR, LTBR, BST2, SAAL1, MED15, TRAPPC8, MCFD2, WASF2, TCIRG1, EXOSC10, THOC2, USP16, RAD21, ACBD3, IGHV1-18, KLHL25, NSD3, ZNF830, NAA11, SORBS3, WDR81, LIG1, CLIC4, TRMT1L,
PLOD1, TMEM63A, IRGQ, REL, CACYBP, SRSF9, MRI1, UBAP2L, CTRB1, EPM2A, CTSZ, CDC37L1, DDX19B, TNPO3, CDC16, CSTF2T, FLOT2, PRSS1, RUFY3, ANXA6, TBC1D10A, F8A3, IGHV1-3, RBM7, PPP1R13B,
RDH10, TOR1AIP1, UTP14C, VRK3, GCC2, IGHV1-38-4, TAPT1, TRIP12, UFSP2, VIRMA, ELP1, DNAJC3, ATRX, CES1, RANBP1, ZZEF1, FBXO3, HCCS, GNAI2, UFSP1, TM2D2, NEMP1, IGHV1-69-2, TUT7, ELOA,
GSTA3, VSIG4, SPTLC1, FHOD1, FAM13A, ABCA3, DDX28, UBQLN1, ABLIM3, CYP2E1, YEATS4, TRPM7, WDR6, GTF2B, FN1, RHOG, TAF6, IGHV1-24, NDUFB11, ARSK, RANBP3, RBM28, ATXN10, MAGI3, SLCO1B7,
SLC26A1, CEP290, GFRA1, VPS35L, DAG1, MRE11, PSEN2, PTPRD, TRA2B, HSPA1L, TRMU, SPTAN1, PLEKHG3, SNAP47, PDE3B, ROMO1, RAI14, ERP29, TXLNA, FASTKD4, MORC3, TNRC6B, HSPA9, ATP6V1G1, TUBGCP2,
CFL1, LLGL2, ICAM1, IGHV1-58, MISP3, NUP188, PHF3, MOV10, SLC6A13, PMM2, PATL1, CSK, RIC8A, NPM1, SCARB1, CD163, LEMD2, PAK2, MEN1, SORBS1, UCHL3, DYNC1LI1, PIGS, DNAJC2, DBI,
IPO11, GRIPAP1, DDX17, RAB3IL1, UBQLN2, EPB41L3, TSR3, RETREG3, ATP2B1, USP9Y, IGHV1-69, NCKAP1, ATG2B, MYBBP1A, CAPN7, YKT6, ADSS2, VPS13D, UTP14A, GSTA5, ACTC1, TSPAN9, CDC42EP4, NCBP2L, MARS2,
TBCC, SYNE2, IPO7, AP4E1, WDR43, STARD3, IGHV1OR15-9, SNX4, PCBP2, PPP4R2, CARMIL1, NTMT1, F8A1, SLC3A1, STRA6LP, IGHA1, DNAJC16, NOAZFP, PARVA, GM2A, NFATC3, AP5Z1, BCL2L1, ARFIP1, FKBP15,
DCPH1, PPA1, MIA3, PGK2, GATB, WTAP, ZMIZ1, STAM, SMNDC1, POLR2A, IGHMBP2, ARHGAP5, TMEM14B, PPP6R2, SKP1, PRSS3P2, SNRNP40, TRMT1, ZRANB2, CUL4B, DNAJA3, AKAP13, GTPBP4, AHCTF1, WAPL,
ABHD10, BIN3, SELENOK, CHCHD1, F8A2, TNFAIP1, CYP2B6, FPGS, PGAM2, ACTA2, GRN, MSI2, VPS26B, FAF2, KATNIP, METAP2, OGFR, ARFGEF1, ERBIN, SLC39A14, TLR2, TAGLN2, PSME4, ZC3H11A, PTPN21,
NVL, MICU2, ZNF281, TRAM1, DHCR7, SVIL, IGHV1-45, CRYBG1, SBF1, RAD50, SRRM2, IGHA2, PLA2G12A, SH3GL1, SEC24C, TXNL4A, MTA2, BIRC6, RFFL, SIRT4, DEPDC7, VCPIP1, PARP14, URAHP, GTF2H4,
PAM16, LXN, SAFB, FAM135A, LUC7L2, ADAM10, IGHV1-8, SELENOO, SLC29A1, MRPS21, HEATR5B, OTUD4, VTI1B, PTPRF, IL6ST, RRS1, HLA-DMB, MFSD8, FBLN1, KANK1, TMEM42, PROS1, IRF2BPL, ANKRD40, RTN3,
LCAT, TMEM14EP, PES1, ST6GAL1, STX12, GORASP2, HS1BP3, TPCN1, USP24, MSH2, TIAM2, GSTA2, IGHV1OR15-1, WAS, NUFIP2, UBR3, PCDH1, PFDN5, HIGD1A, MMS19, GMPS, ALS2CL, GNL3, DDX20, BMP2K,
SETSIP, SCARF1, HOXB2, RAD23A, CPD, FGD6, MED1, SEPTIN7, GOLGA5, PPP1R21, TIMM17B, LIMS1, PLG, CNOT7, SNRPD2, EXOSC7, KTI12, SCRIB, RMC1, CD300LG, SEC16B, SLC30A10, GBA2, UBR1, EIF2B2,
IGSF8, PRMT9, UBE2O, FBLL1, SUPT16H, CANX, PON3, IRAK4, ITSN1, BCAM, CLASP2, TAF4, SEC24B, SCAMP2, THUMPD1, GTF3C3, PIGR, CRELD1, AGO2, PDCL3, CTPS1, NAT10, ILF3, TNPO1, RBM15,
EXOC2, PANK1, CSDE1, LRG1, CDC27, MFAP1, PNKD, ZDHHC5, ARHGAP17, TGM2, CTIF, CLEC2D, SCFD1, ARHGEF12, PTPN3, SMG1, ALDH7A1, IGFBP4, SNX17, DNMT1, PAWR, RPS24, NUP93, ARID1A, ITPR2,
MARK3, SELENOS, R3HCC1, PVALB, RAB9A, CTDP1, ARPC5L, GOLGB1, NRDC, PSMD5, LGALS1, NOP10, LCP2, NUP214, TAF8, SETD3, DNAAF5, ZNF326, ME2, LMO7, SLC9A1, GNAI3, RAB5A, CTDSP1, GMDS,
NFX1, N4BP2, RBM39, GPRIN3, DDX19A, CYP2C18, SRXN1, BIN1, VPS25, TOM1L1, OSBP, CMA1, CYP4B1, FXR2, GATA4, CTSF, LMF1, PDXDC2P, ERCC4, IGHV1-2, ZNRD2, HNRNPM, GPHN, SERPINA10, ACIN1,
NEDD4, MINK1, CWF19L1, SLCO1B3, SYNRG, UTRN, STIM2, NFIX, RPL12, CTRB2, H1-5, OTUD6B, ARHGAP1, MTPAP, MYO5B, CASKIN2, GOLIM4, LPCAT3, PEBP1, IGFBP7, BASP1, WWP1, DDX6, RAPH1, PARP4,
PDE6D, NFXL1, COMMD10, CCT3, ELP4, ZBED5, ARL3, PFKFB2, TCF25, CYP2C9, TLN2, UPF2, F7, MACF1, HOOK1, COMMD2, GOLGA1, TMEM14DP, ZC3H12C, RAB12, MBNL2, PKN2, MCM2, NBR1, MPDZ,
EIF4H, MAP3K20, ALG2, STRN, PAXX, SPAG9, ZFPL1, PLBD1, TMEM14C, PNN, SDHAF4, PSIP1, MARK2, PRNP, GTPBP6, MPRIP, ITGA5, COG1, RBM10, SLC22A23, PKM, H1-0, LRRFIP2, STAM2, HTT,
UBL7, CCDC86, RUFY1, MTMR6, PUM2, CFP, SLC1A2, NUP153, KRTCAP2, CSNK2B, MAPK1IP1L, H1-3, MDC1, PDAP1, ISCA2, PHPT1, PPP6R1, GPSM1, FARP1, UBE4B, NOSIP, LARP1, PRSS3, DCAF5, ANK2,
SUGT1, HABP4, STK38, ZMYND11, PACSIN3, PTPN23, DIPK1A, APLP2, AGPAT1, SCYL1, USP9X, CLUH, SMARCD2, MGAM, NCBP2, DUS3L, MIB1, APEX1, IGHV1OR21-1, MAN2A1, ANKFY1, DAGLB, MBOAT7, GSTA1, DDX18,
TRIP11, TRIP6, EIF1, GAK, ITIH4, FUCA1, MARCHF5, NUDCD1, ITCH, AFDN, CKAP5, RILP, UXT, EIF2AK2, SLC16A10, SLC10A1, PDCD6

Set: Differentially Expressed Proteins In The Liver Of 6 Mon HD Q175 Mice Vs Q20 PXD005641
